Organism: Homo sapiens
Source: Harmonizome dataset NIBR DRUG-seq U2OS MoA Box Gene Expression Profiles
Set type: drug perturbation
Association: gene-drug perturbation associations by differential expression of gene following drug perturbation
Measurement: gene expression by RNA-seq

Increased expression (29):
- VTA1 (vesicle trafficking 1)
- RHOG (ras homolog family member G)
- TRIM56 (tripartite motif containing 56)
- OLFML3 (olfactomedin like 3)
- CDC20 (cell division cycle 20)
- POLR2L (RNA polymerase II, I and III subunit L)
- MBOAT7 (membrane bound acylglycerophosphatidylinositol O-acyltransferase MBOAT7)
- ROMO1 (reactive oxygen species modulator 1)
- TMEM258 (transmembrane protein 258)
- RPS15 (ribosomal protein S15)
- CRYAB (crystallin alpha B)
- AXL (AXL receptor tyrosine kinase)
- NCSTN (nicastrin)
- MPV17 (mitochondrial inner membrane protein MPV17)
- MTA3 (metastasis associated 1 family member 3)
- SSR4 (signal sequence receptor subunit 4)
- SDR42E2 (short chain dehydrogenase/reductase family 42E, member 2)
- ARHGEF25 (Rho guanine nucleotide exchange factor 25)
- NDUFA3 (NADH:ubiquinone oxidoreductase subunit A3)
- BLVRB (biliverdin reductase B)
- GAPDH (glyceraldehyde-3-phosphate dehydrogenase)
- DMAC2 (distal membrane arm assembly component 2)
- ALG3 (ALG3 alpha-1,3- mannosyltransferase)
- PRAF2 (PRA1 domain family member 2)
- PLEC (plectin)
- UQCR11 (ubiquinol-cytochrome c reductase, complex III subunit XI)
- WASF2 (WASP family member 2)
- CSF3 (colony stimulating factor 3)
- SLC16A6 (solute carrier family 16 member 6)

Decreased expression (211):
BTN3A3, MICAL2, IDS, ACTG1, SELENOK, SARAF, LRRC37B, INTS14, PINK1, RPL6, CCDC51, TUBB6, CALD1, WBP11, KRTAP2-3, APTX, WLS, BMS1, GEMIN4, ZNHIT3, NCBP2AS2, NFKBIA, PDIA6, MAGEA4, PGK1,
EBNA1BP2, LAMTOR5, BCCIP, TIMM17A, PCID2, MAGEA12, HNRNPAB, CCT6A, DHRS2, SS18, CDK4, PARD6G, NME1-NME2, COX6C, RPL4, MMADHC, DNMT1, CLPTM1L, CBX3, MFF, DYNLL1, MID1IP1, PRAME, OAF, RPL3,
PIGW, UBAC1, SNX5, HEMK1, NBEAL1, BOLA3, LSG1, COA3, NOB1, RNASE3, CMTM3, WDR70, CTNNBIP1, GXYLT2, TBC1D20, NDN, DROSHA, SERGEF, PSMD9, DPYSL3, RNF213, EIF2S1, HNRNPD, C1orf216, RPL34,
STMN1, ASCC1, PDCD5, NOAZFP, RPL14, FKBP3, TXNL4A, BNIP3L, COMMD6, ITGB1BP1, GID8, JTB, MARVELD1, RSL24D1, ACTR10, KTN1, FEN1, EIF3H, HNRNPC, UBE2Q1, ZC3H14, MRM1, FTH1, GNAS, PAPSS1,
CETN2, MAP3K4, RPL27A, ATP6V1H, MRPL20, CBFB, UBE2E2, RPL27, HNRNPA2B1, NPRL2, PARK7, MRFAP1, RAN, OCEL1, ETF1, ACYP1, NUDT21, RPL12, DNAJC19, FUNDC2, LFNG, COTL1, INTS4, ZBTB5, CENPF,
SUCLG1, ITFG1, NCAPH, RNF8, SELENOH, PSMB1, DAGLB, PABPC4, YARS2, WRNIP1, FRY, MRPS17, AFG3L2, GTF3C6, MED10, WTAP, TRAK1, XAGE1A, DUSP22, METTL9, FOXD1, XPO1, SERPINB1, PPP6R3, CD99,
YWHAE, SRP14, MALSU1, MRPL3, HMGB3, FANCC, RPS12, APOBEC3B, FAM120B, MPLKIP, DCTD, PLAGL2, MFN2, SEC13, NCBP1, ATP5MC3, ERBIN, ROCK2, MED28, CHD1L, TRIM38, RPL17-C18orf32, MED13, COPRS, PAPOLA,
MCM3, RPS4X, SUMO2, RPS8, HS6ST1, FHOD1, RXYLT1, GTPBP2, RPL5, SIK2, BHLHE40, MTCH1, LETMD1, CLTA, VDAC1, RPS17, FANCG, CHCHD2, ERH, COX5A, COX7A2, SRSF5, CCDC74B, TELO2, SDR39U1,
SUMO4, TMEM9B, ILF2, SUPT7L, RGS12, CNOT7, RAC2, TMEM243, ARHGEF28, BIRC7, GHITM

Gene list: AF-80-GK24_0.01uM
Dose=0.01uM, cyclo[Abu-Sar-N(Me)xiIle-Val-N(Me)Leu-Ala-D-Ala-N(Me)Leu-N(Me)Leu-N(Me)Val-N(Me)Bmt(E)] (Novartis, 11722246)
Link: https://pubchem.ncbi.nlm.nih.gov/compound/11722246
